Organism: Homo sapiens
Source: Enrichr library LINCS L1000 Chem Pert
Set type: genes differentially expressed after treatment with a drug or compound
Resource: https://clue.io/

Up-regulated or higher (83):
SLC12A7, GPC1, NR4A3, CFB, SPP1, GADD45A, HMOX1, SLC30A1, MDM2, FHL2, SLC39A4, PLK2, TM9SF4, CCL8, NFKBIA, FAT1, SFN, RBP4, SERPINB1, TNFAIP3, TNFRSF10B, CXCL8, GLS, MINDY1, HSPB8,
SESN1, GDF15, HSPA6, RSL1D1, FAS, MXRA5, ASS1, PMAIP1, SIRT3, PHLDA2, RBP1, AGT, VCAM1, DLK1, CCL2, TPP1, SAT1, MICAL2, TSKU, KAZN, CXCL5, GNAI1, BHLHE41, NRCAM, DUSP3,
SOX4, KRT8, TNFSF4, CDKN1A, IL32, ATF3, ACKR3, CLU, VDAC1, ZMAT3, LRPPRC, SOD2, MMP12, HSPA1A, JAM2, ASAH1, RELB, BLCAP, AREG, ICAM3, LGALS3BP, PER2, MAFF, GGT1, ADO,
FDXR, CXCL11, CCL5, RRAD, SOX9, CXCL10, BHLHE40, ARL4C

Down-regulated or lower (163):
ACSL3, ADD3, ANK3, ANP32E, APOBEC3B, APOD, AQP3, ASPM, AURKA, AURKB, AZGP1, BIRC5, BNIP3L, BUB1, BUB1B, C2CD5, C4BPA, CAST, CAV1, CCN2, CCNA2, CCNB2, CCNF, CD59, CDC25C,
CDCA3, CDCA8, CDH19, CDK1, CDK19, CDKN3, CENPA, CENPE, CENPF, CENPI, CEP55, CHN1, CIT, CKAP2, CKS2, COL1A2, CSGALNACT1, CYP4B1, DCN, DEK, DEPDC1, DLC1, DLGAP5, DPYD, E2F8,
EFEMP1, ENPP2, ERBB3, ESPL1, EVI2A, FGF13, FOXM1, FXYD3, FYN, GPSM2, GRAMD1C, GTPBP8, GTSE1, H2AX, H2AZ2, HAL, HJURP, HMGB1, HMGB2, HMGB3, HMMR, ID3, IFI16, IGF1R, IGF2BP3,
IGHM, IGL, JCHAIN, KIF11, KIF14, KIF15, KIF18A, KIF18B, KIF20A, KIF23, KIF4A, KIFC1, LAMA4, LMNB1, LPAR1, LUM, MCAM, MGP, MKI67, NASP, NCAPD2, NCAPG, NCAPH, NDC80, NEIL3,
NEK2, NES, NETO2, NFYB, NR2F2, NREP, NUSAP1, OIP5, PBK, PDGFRA, PIMREG, PLAT, PLK1, POLE2, PRC1, PSRC1, PTTG1, RACGAP1, RAD51AP1, RGS5, RIN2, RRM2, SAP30, SASH1, SCGB1D2,
SCGB2A1, SERPINA3, SFRP1, SGK1, SHCBP1, SKP2, SLC26A2, SLC38A2, SLC5A3, SMC4, SORL1, SOX10, SPAG5, SPARC, SPC25, SRSF3, SSBP2, STMN1, TACC3, TCF4, TFAP2C, TMEM47, TMEM50A, TMPO, TMSB15A,
TMX4, TOP2A, TPM1, TPX2, TRMT5, TROAP, TTK, UBE2C, UBE2S, WDTC1, WNT5A, YKT6, ZBTB16

Gene list: LJP006 A375 24H-AZD-5438-1.11
